# CPC012 VCAP 24H-t5715535-10.0

Organism: Homo sapiens
Source: Enrichr library LINCS L1000 Chem Pert
Set type: genes differentially expressed after treatment with a drug or compound
Resource: https://clue.io/

Up-regulated or higher (18):
AKT1, ALDH9A1, ATP2B1, BNC2, CLEC1B, ITGBL1, KCTD14, MAP2K2, MEIS3P1, MTMR7, NBR1, NCR3, NOC2L, PLEKHH3, RPAP1, SRCAP, TMCC1, UBR7

Down-regulated or lower (25):
ACAA2 ACOX1 APOC4 ASGR2 ATP6V0C BRCA2 CAPNS1 CDC27 COA1 OXA1L POLR1HASP SINHCAF ZNF839 ZNF84 ZNF93 ZNHIT1 ZNRF4 ZP2 ZPBP ZRSR2 ZSCAN12 ZSCAN16 ZYX ZZEF1 ZZZ3
